Organism: Homo sapiens
Source: Enrichr library HDSigDB Human 2021
Set type: gene signatures collected for Huntington's disease research
Resource: https://www.hdinhd.org/

Genes (25):
ABCA8 AMIGO2 AQP1 BARHL1 CBLN3 CD24 DIO3OS DUSP13B FBXW8 FZD7 GUCA1A GUCA1ANB-GUCA1A IL33 LGR5 OPRM1 P2RY1 PCDH8 PHEX PLIN4 PPEF1 PRSS12 RELN SLC30A3 THPO ZGRF1

Gene list: Markers Of Fastigial Nucleus Cerebellar Nucleus PMID22996553
Study: PMID:22996553
